# Mettl4 Catalyzes M6Am U2 GSE144745 1

Organism: Homo sapiens
Source: Enrichr library RNAseq Automatic GEO Signatures Human
Set type: genes differentially expressed between conditions of a GEO RNA-seq study

Up-regulated or higher (250):
ABCC8 ABLIM2 ACAD8 ACAT1 ACOX3 ACP2 ACTR3C ADPRH AIFM2 AL513122.2 ALDH6A1 ALG9 ANKRD42 APH1B ARFGAP2 ARFIP2 ARHGEF17 ARMCX2 ARMCX4 ARPIN ASRGL1 ATG13 BBS1 BET1L BLOC1S4
BMF BNC1 BPHL BSCL2 C11orf71 CACNG6 CALR CAPN1 CARS1 CAT CCDC24 CCS CD207 CDH4 CDKN1C CDO1 CEACAMP10 CFAP184 CFAP300 CFAP68 CHST15 CIB2 CLCNKB CLNS1A CORO1B
CPZ CSKMT CTNNBIP1 CXCL12 CXCL16 CYBA CYS1 DDB2 DDI2 DECR1 DNASE1L1 DPAGT1 DTX3 DTX4 EDARADD EDNRB EEF1G EFNA1 EHBP1L1 EHD1 EIF2B3 EIF3FP3 ELP4 ETHE1 EVA1B
FADS1 FADS2 FADS3 FAH FANCF FBXL7 FCGRT FIBIN FIBP FKBP2 FOXRED1 FXYD6 G0S2 GALE GATA5 GLS2 GPRC5C GRPEL1 GSTM4 GUCY2D H1-0 H2AC6 H2AJ H2BC9 HAPLN3
HARBI1 HINFP HLA-DOA HLA-F HNRNPUL2 HSBP1L1 HSD17B7 HTR2C HTRA1 HTRA3 HYLS1 IDH2 IGFBP6 IL11RA ILK INAVA IRF7 KCNQ1 KDELR3 KDF1 LARGE2 LBHD1 LGALS3 LIPT2 LMO2
MACROD1 MAGEH1 MAN2B2 MAOA MAOB MAP4K2 MAPK13 MED19 MGST1 MOB3C MPPED2 MT1F MTARC2 NAA40 NAAA NADSYN1 NANS NEFM NRBP2 NUDT22 ORAI3 OSBPL5 OSBPL7 OSCP1 OSTC
OTX2 PAAF1 PARVA PC PCYT1B PEX16 PEX39 PGGHG PLCB2 PLEKHA2 PLPP7 PPCS PPIB PRDM11 PRDX5 PTN PTPMT1 QPCT QPRT RAMP2 RASL10B RBP1 RBP7 RIPPLY3 RNF113A
ROGDI RP11-849H4.2 RPS13 RPS3 RPUSD4 RRP8 RTN3 SCYL1 SDSL SELENBP1 SEPTIN6 SERP2 SERPINB1 SERPINB6 SERPINB9 SERPINH1 SIDT2 SIRT3 SLC12A4 SLC16A2 SLC16A5 SLC27A3 SLC2A10 SLC35B1 SLC46A3
SLC67A1 SLC7A3 SPCS2 SRPRA SSBP2 SSH3 SSR2 ST14 STT3A STX5 SV2A TADA2B TBC1D14 TCEAL3 TEAD2 TGFB1I1 THYN1 TLCD5 TM6SF2 TM7SF2 TMCO4 TMEM216 TMEM220 TMEM25 TMEM258
TMEM80 TMEM86A TMSB4X TMT1A TOP6BL TP53I3 TPP1 TRIM6 TSG101 TTC12 UBXN1 UCP2 VEGFB VMAC VPS11 WFS1 WNT11 ZCCHC24 ZDHHC13 ZMYND15 ZNF513 ZNF688 ZNF738 ZNF85 ZNF883

Down-regulated or lower (250):
CA2, INSYN2A, RGS12, NAF1, BATF3, DOK3, SATB2, MYOM2, NEFL, GJA1, CACNA1H, TRIM9, STX18, KCNA2, ZIK1, TRIM71, UNCX, FHDC1, EPHA5, GNAO1, VEGFC, DAB1, ABCA17P, DTNA, KBTBD11,
GARIN1A, NOAZFP, BTNL9, CCND2, KRTAP19-1, CDK6, SAMD4A, ASPNAT, CCND1, GSPT2, LYAR, HLF, WDR33, C8orf34, DNAAF3, SLC1A3, EZHIP, CREB5, GABBR2, AC084219.2, ZNF286B, HHIP, BCL6B, RNF145, MGAM,
ALKAL1, MYO1E, RAP1GAP2, VAMP8, NSD2, WASF3, EFNA5, LPCAT1, ETV5, GRIN2D, ABCC3, GUCY1A2, LMNB1, CPLX1, RBFOX3, SPOCK1, PCDH10, CLDN15, AC026150.6, NRP2, POLN, DOLPP1, RBM33, BARHL2, ALDH8A1,
ACSL1, LANCL3, NR4A1, RGPD2, GALNT14, NCAM2, ADD1, CBLN1, RDH10, PCGF3, SV2C, IL18R1, PAX1, CRTAC1, CRIPAK, PIGG, ST8SIA5, MYO1D, MORC2, ACHE, GRIN3B, JUND, HAND1, CDR1, IGF1R,
ATP2B3, SUSD5, SERTAD4, CNTNAP2, MFAP3L, ENTREP2, SERPINI1, TSHZ1, C1QTNF2, ING2, ISL1, RASGRF1, CDYL2, MAGEA6, ZNF331, FAT1, MAGEA3, ETV1, IRS1, ZNF721, TMEM131L, RBMS3, LRFN5, PGCKA1, RP11-6L6.2,
MAEA, RPL23AP45, FN1, ARF6, SLITRK3, PLD5, EGR1, MNS1, PPAN-P2RY11, RP11-235E17.2, FILIP1L, GAN, HELT, GLI3, INSM1, MIGA2, CASP3, AOC3, LCP1, LINC02693, SALL3, NELFA, CYP4V2, FAM131B, PTPRZ1,
KCNA3, TMEM100, VGF, QRICH2, IKZF1, NTRK2, PIANP, TMEM192, EBF3, XKR5, SPC25, BRINP3, CFAP99, TPTEP1, FUT9, PDLIM3, CTSK, TLR6, FOS, SPRED1, UNC13A, P2RY11, NRK, MID1, B3GALT1,
ARHGAP10, SAFB, CLEC3B, NOP14, CTBP1, HOXB4, POLR3G, ARC, TACC3, SH3RF1, HTT, GABRA3, TNPO3, TCP1, PPID, STAT6, DNAJA1, POU4F2, C1QTNF3-AMACR, MSH4, UTP3, OPN3, SH2D3C, FZD10, ADCY10P1,
GPKOW, LGR5, MKX, LETM1, LILRB1, NOCT, JUN, DDN, BHLHE41, FAM193A, WNK4, NCAN, TBC1D9, TIAM1, TBX15, TCN2, RNF157, BBS5, KCNK2, RP11-762I7.5, RUNX1, WSB1, CR2, CNTFR, AOC2,
GAK, BEND4, SHANK3, TRRAP, LMTK2, FOSB, SCN2A, TSPAN7, DUXAP8, ZFYVE28, SEMA6B, MEI4, SLC26A7, MYH15, EGR3, SLC24A2, SLC8A3, MUC3A, IRS2, FBXL16, NELL2, MAP7D2, DISP3, QRFPR, CASS4

Study: GSE144745
